ZNF572
Homo sapiens, CM4AI KOLF21J CRISPRi Gene Perturbation Atlas, Harmonizome

Up-regulated genes (241):
ABCA13, ABCA4, ABCC11, ABHD1, ACRBP, ADAMTS17, ADTRP, AHSG, AKAP19, ALDH3A1, ALPG, AQP10, ARGFX, ARHGAP15, ARL5C, ARMCX5-GPRASP2, ARMH2, ARR3, ASGR2, ATP10B, AVL9, AVPI1, B3GALT2, BACC1, BBS5,
BTBD18, C16orf78, C1QTNF9B, C2CD4B, CAPS, CAPSL, CARNS1, CASP5, CATSPERZ, CCDC177, CCR9, CDC20B, CDH20, CEACAM4, CENPM, CEP57L1, CERK, CES3, CFAP184, CFAP74, CFHR5, CHADL, CHEK2, CHRD, CIB4,
CLC, CLDN2, CLDN22, CLEC4D, CMTM5, CPB2, CRHR2, CRYGA, CSNK2A3, CST1, CTXND2, CYP26B1, CYP26C1, CYP3A4, CYP4F22, DAW1, DCDC2B, DHRS9, DNAH12, DSTYK, EDEM3, EDN3, EFCC1, EPO, EPX,
ERICH4, F2RL2, FAM32A, FAM81B, FNDC11, FOLR2, FUT3, GABRG3, GBA3, GEMIN2, GH2, GOLGA6A, GOLGA8J, GPD1, GPR61, GPR85, GPX5, GRAP, GRAPL, GRXCR2, GSTA1, GSTT4, H2BC3, HAO2, HCRTR2,
HNRNPUL2, HOATZ, HSBP1L1, HSD17B13, IAH1, IL34, IQCF3, ISL1, ITGA11, ITIH5, ITK, KANK3, KCNA5, KDM6A, KLK15, LAMA1, LDLRAD3, LEP, LGALS14, LMOD3, LOC124901449, LOC124906892, LPAR5, LRRC70, LRRN4,
MAGEA2B, MAP3K7CL, MAPK11, MCEMP1, MED28, MEPE, MFAP2, MORN5, MOS, MRLN, MUC13, MYH14, MYH15, MYO1A, MYO9A, MYOM3, NEK8, NKX6-2, NT5DC3, NT5DC4, NUTM2F, OPRL1, OPTC, OR2A7, OR3A1,
OR52A5, OR52L1, OR56A4, OR9H1, OXT, PAFAH1B1, PCDHA7, PGAP1, PGBDF, PGLYRP1, PHOX2A, PHYH, PIAS4, PLVAP, POGLUT2, PP2D1, PPM1D, PPP1R27, PRKG1, PROSER1, PROX2, PRTN3, PSD2, RAB38, RAX2,
RBMXL3, REEP2, REN, RIMBP2, RSPH10B2, S100A5, S100B, SCRT2, SEC23A, SERPINA10, SERPINA11, SIGLEC1, SIGLEC11, SLC22A13, SLC22A25, SLC23A3, SLC3A1, SLC6A1, SLC7A13, SLX4IP, SMIM1, SMIM22, SMIM45, SOX18, SPATA9,
SPINK4, SPINT3, ST6GALNAC1, ST6GALNAC3, TBX22, TCF21, TCOF1, TDRD15, TDRD6, TEX19, TEX52, TEX53, TGM4, THBD, TLCD4, TLCD5, TLK1, TLR8, TMEM217, TMEM31, TMEM61, TMEM72, TRIM50, TRPM8, TTC16,
TTC9B, TUBA8, TUFT1, UBE4A, UBR5, VSIR, VSX1, VWA3B, WIPF2, ZACN, ZBED6, ZC3H11C, ZKSCAN5, ZNF248, ZNF280A, ZSCAN5B
